Experiment: MYC KD HUMAN GSE22139 CREEDSID GENE 712 DOWN
Species: Homo sapiens
Database: ChEA3 benchmark signatures
Content: genes that go down after a single transcription factor is knocked out, knocked down or overexpressed (GEO study)

Genes (316):
ADSL AHCY AHSA1 ANP32A ANP32B ASNSD1 ATF4 ATIC ATP5F1B ATP5MC3 ATP5MF ATP5MK BOLA2B BYSL BZW2 C1QBP CCDC86 CCNB1 CCND2 CCT2 CCT3 CCT5 CCT6A CCT7 CDC123
CDC20 CDCA7L CENPV CKS2 CMSS1 CNBP COPRS COX7C CTPS1 CYCS DCTPP1 DDX18 DDX21 DDX39A DHX15 DHX33 DIMT1 DKC1 DNAJA3 DNAJC2 DUT EBNA1BP2 EBPL EEF1B2 EEF1G
EEF2 EIF2A EIF3B EIF3CL EIF3D EIF3E EIF3G EIF3I EIF3J EIF4A1 EIF4H EIF5A EIF6 EMG1 ENO1 ERH ETF1 FABP5 FAM162A FAM216A FAU FBL GAGE1 GAGE12C GAGE12E
GAGE12I GAGE8 GAR1 GAS5 GCSHP5 GGCT GLDC GLRX5 GNL3 GPI GRPEL1 GTF2H2 H4C3 HNRNPAB HNRNPC HSP90AB1 HSPA9 HSPD1 HSPE1 IARS1 IFRD1 IFRD2 IMP3 IMP4 IMPDH2
INTS13 IPO7 JPT1 JTB KARS1 LAPTM4B LARP1 LDHA LDHB LIN28B LSM7 LYAR LYPLA1 MAK16 MAT2A MCM7 MDH2 MGST1 MIF MRPL14 MRPL18 MRPL21 MRPL3 MRPL32 MRPL42
MRPS17 MRPS2 MRPS21 MRPS24 MRTO4 MTHFD2 MTIF2 MYC NACA NDC1 NDUFAB1 NDUFAF2 NDUFB9 NDUFS5 NHP2 NME1 NME1-NME2 NOB1 NOL11 NOLC1 NOP10 NOP16 NOP56 NOP58 NPM1
NSA2 NT5C3A NUCLEOLIN ODC1 P2RX5 PA2G4 PABPC4 PAICS PFDN2 PFKM PHB1 PHB2 PLD6 PNO1 PNP PNPT1 POLE3 POLR2E POLR2H POP7 PPA1 PPIF PPP1CC PRDX1 PRDX4
PRDX6 PRELID1 PRMT1 PRMT5 PSAT1 PSMG1 PTGES3 PTMA PTMAP5 PTTG1 PUS7 RABGGTB RAN RANBP1 RBM28 RCC2 RPF2 RPL11 RPL12 RPL13 RPL13A RPL13AP6 RPL14 RPL17 RPL18
RPL18AP3 RPL19 RPL21 RPL22 RPL22L1 RPL23 RPL23A RPL24 RPL27 RPL29 RPL32 RPL34 RPL35 RPL35A RPL36 RPL36A RPL4 RPL7L1 RPL8 RPLP0 RPLP0P6 RPS13 RPS14P3 RPS15 RPS16
RPS17 RPS18 RPS19 RPS2 RPS21 RPS24 RPS26 RPS29 RPS3 RPS5 RPS6 RPS7 RPS8 RPS9 RPSA RRP1B RRS1 RSL24D1 RUMY4 RUVBL1 RUVBL2 SEH1L SERBP1 SERF2 SETP4
SF3B5 SHLD2 SINHCAF SLC25A33 SLC25A6 SLC7A5 SLIRP SNHG1 SNHG15 SNHG16 SNHG6 SNRPA1 SNRPB SNRPC SNRPD1 SNRPD2 SNRPD3 SNRPF SNRPG SNU13 SRM SRPK1 SRSF1 SSB SSRP1
STIP1 STK26 STOML2 SUPT16H TCERG1 TCP1 TFRC TIMM10 TIMM17A TKT TMA7 TMEM147 TMX1 TMX2 TOMM20 TOMM22 TOMM40 TOMM5 TOMM6 TOMM7 TRAP1 TRMT112 TSR1 TXNDC5 UAP1
UBA52 UBE2C UBE2S UCK2 UQCRH VDAC1 VDAC2 WDR12 WDR3 WDR77 XPOT YBX1 YRDC ZFAS1 ZNF146 ZNG1A
